Gene set: STAT3_deficiency_GDS3106_58_mouse_type II alveolar cells
Species: Mus musculus (genes given as human orthologs)
Database: Harmonizome dataset GEO Signatures of Differentially Expressed Genes for Gene Perturbations
Study: GDS3106
Link: http://www.ncbi.nlm.nih.gov/geo/query/acc.cgi?acc=GDS3106
Set type: gene perturbation
Association: gene-gene associations by differential expression of gene A following perturbation of gene B
Measurement: gene expression by microarray

Increased expression (242):
ADAP2, ADCYAP1, ADGRL1, AKIRIN1, ALPK2, AMER3, ANGPTL7, ANKRD7, ANXA5, ANXA6, ARHGAP45, ARL13A, ASB14, ATP2B4, ATP9B, BATF3, BCL2L15, BPIFC, C1QTNF3, CA11, CACNA1H, CAMLG, CAND2, CAP1, CAPS2,
CAPZA3, CBFB, CBY1, CCDC167, CCIN, CCL17, CCN6, CD200R1L, CD207, CD244, CDK12, CITED1, CMTM7, CPA3, CPA5, CPQ, CRYM, CSNK1D, CST6, CYP19A1, DHRS1, DHRSX, DLGAP5, DNAJB8, DNASE1,
DNPH1, DOCK1, DPH1, DUT, EIF2S3, ELK3, ENTHD1, ESPL1, EXOC6, FABP2, FABP6, FAIM, FAM151B, FAM53B, FBXO3, FBXW9, FGA, FGF16, FGF2, FGF23, FGF6, FGFR1OP2, FGG, FGL1, FHOD3,
FLAD1, FUT7, G6PC2, GC, GCNT7, GINS3, GJA4, GMPS, GP9, GPC1, GPR4, GPR6, GRK6, GTF2E2, GTPBP10, HGSNAT, HMBS, HOXB6, HOXB9, HPGDS, HSD17B1, HSF2, HSPA8, HTR5A, IDH3B,
IFIT3, IGSF10, IL5, INHBC, IPMK, IQCF1, JSRP1, KCNA5, KCNIP4, KIAA0319L, KIF6, KLHL10, KLHL40, KRT24, KRT73, LAMB3, LAX1, LIN28B, LMOD3, LOC102723899, LRIT1, LRRC63, LRRC8C, MAGED1, MAN1A1,
MAN1C1, MATN1, MEX3D, MGAT5B, MIA2, MLH1, MMAB, MN1, MPP4, MRPS5, MSI1, MST1R, MTUS1, MYH8, MYL11, NDUFS1, NEDD9, NEMP1, NEXMIF, NOC2L, NRSN1, NT5DC1, NUCKS1, NUFIP1, OR8A1,
OTOP1, PABPC4L, PCDHB4, PCIF1, PGAM1, PGK2, PGPEP1L, PHB1, PHKG1, PIM2, PIPOX, PLAA, PPIP5K2, PROC, PRPF31, PRPF8, PRR9, PRSS42P, QRSL1, RAB33A, RAD23A, RAD54B, RARRES1, RGS18, RGS4,
RNF122, RNF40, RP1L1, RPUSD4, S1PR4, SAMD7, SCUBE1, SCYL2, SERGEF, SERPINA5, SERPINB7, SLAMF1, SLC12A7, SLC14A1, SLC22A1, SLC22A16, SLC50A1, SLC6A2, SLC9A9, SLITRK6, SMIM20, SNX19, SOCS4, SOCS6, SPP2,
SPZ1, SRM, SRPRB, SSMEM1, STYK1, TAAR1, TARS3, TDG, TECRL, TERB1, TIMM44, TLCD4, TMEM63B, TNFRSF25, TNR, TRIM16, TRIM63, TRIM69, TSGA13, TUBA4A, TUBB6, TXLNB, UBALD2, UBE2S, UCN3,
UCP1, ULBP1, UMOD, UPF3A, VANGL2, VASH2, VILL, VIRMA, VPS26C, VPS72, VWA5A, WNT3, WRAP53, ZFP82, ZNF275, ZNF516, ZNF655

Decreased expression (230):
DHX30, ERCC6L, SDE2, STN1, LYPD8, TMPRSS11E, SETDB2, RCN2, COL1A1, MRPS14, MGAM, BMPER, COL8A1, SMIM3, CD151, CAMK2N1, SLC30A8, ZSCAN20, POLR2G, KCNG4, GNAT1, FBXO15, DNAAF11, HEMK2, AKT1S1,
ZFP1, PTP4A2, NKX2-2, ZNF726, SLC47A1, DCUN1D2, INSM1, FXYD1, PRKCQ, BEST2, GLOD5, PHF24, NRAS, APOD, DEPDC1, SFRP1, SERPINI2, DEF6, RASL10A, GALNTL5, NEK4, VPREB1, SULT6B1, CCDC54, ITGB4,
LKAAEAR1, AGO3, TTC27, WDR62, MAPK4, ARMC2, CLTRN, NINL, FRZB, APOM, PRPF3, SLC43A2, MPP3, ARPC1A, GSTM4, GET4, DNTT, IZUMO1, ASGR1, OSR2, PSMC3, TMEM80, TLE2, IL1R1, RAG2,
SLC36A2, DSG1, TTLL6, PECR, SPINT4, DYSF, LPAR1, STIL, ACADVL, LUZP2, SLC22A3, TRAM1L1, FILIP1, TMEM207, FIGLA, IPPK, PPIL4, RNF6, SOX2, DPT, COL13A1, PCDHB5, H1-8, NTF4, SEMA3D,
RFX8, DNAJC12, COMMD4, DKK2, GLIPR1L1, RPL23, CHIT1, OSBP, SNTG1, FGF14, RPL15, FAM228A, RESP18, SRP19, FXYD7, PGM5, TAGLN3, PPM1D, LTA, RAI2, PPP1R17, FAM217A, BCDIN3D, PAH, NTPCR,
CLCA2, GBE1, SF3B3, PKIG, TSSK2, USE1, SLC15A5, CBLN2, LOC100505841, CHAT, SLC10A2, LZIC, FGF17, FANCD2OS, NLRP14, TM7SF3, LCN2, RPL24, NUP42, TBXT, CARHSP1, ACSF2, TMX1, CELF4, TMT1B,
PWWP3B, ZNF786, CRYGB, LRCH2, TMEM41A, SLC25A31, CRISP2, CLHC1, NPY5R, TK2, CCDC116, DPY19L2, SHROOM1, TMEM138, AKR1C3, COG7, GLYCTK, HSPB9, DGKI, ZNF536, RAB26, UBE2QL1, EHHADH, NKX3-2, GK2,
ATP7A, ADGRB1, TNNT1, POLE, CDK2AP1, ARAP1, CNIH4, PSD2, SLC38A9, ATP1B4, MRGPRX2, POU1F1, ABCF3, CHRNA5, ZNFX1, CYP11B2, PLPPR1, ATP2B2, REG3G, EFHC2, KCNT2, DNAJC5G, HTR3B, FN3KRP, SCO1,
ZFP37, ZFP42, KLB, MBD5, MRPL51, SLC16A6, OSR1, ATP10A, MTDH, ASB17, SMCO3, PCSK9, PFN4, TSPAN3, OTOA, AP2M1, PRSS27, ARF4, FAM209B, SIX6, METTL6, CRISPLD2, ADAMTS2, GPD1L, CTXN3,
FTMT, VPS37B, ADGRB3, ACOT13, PANK4
